Gene set: Grainyhead-Like Essential Androgen Receptor GSE80450 1
Species: Homo sapiens
Database: Enrichr library RNAseq Automatic GEO Signatures Human
Study: GSE80450
Set type: genes differentially expressed between conditions of a GEO RNA-seq study

Up-regulated or higher (250):
ATP8A1, COLEC12, FAM110A, NUP58, SGPL1, RAB8B, PLA2G4F, SCARB2, TACC2, DDI2, PYROXD2, KLF9, FAM120C, KIAA0232, SLC39A6, RAB11A, SMIM14, PLA2G7, WSB2, ALDH4A1, DHRS7, GRIN3A, SH3GLB2, ELF1, CORO2A,
TJP2, CALM1, CLDN4, COMT, DNMBP, UTRN, PKIB, RHBDF1, AR, APLP2, INPP4B, PTRH2, CGN, LYRM7, TUBA5P, MTMR1, SNTB2, EML4, CANT1, TXNRD2, ARSD, NDRG3, C9orf152, SF3B1, MTFR1,
ATP7A, MIOS, IGSF9, CRYBG1, UBN2, MICAL1, PSD4, PROM2, CA13, RHOV, IQANK1, A2ML1, RAB27B, PRKCH, ATP10A, GSR, PPP1R3B, CDH1, SRCIN1, SEMA4A, DIAPH1, GGT1, DNASE1, VPS37C, ZNF812P,
GJB1, EGFR, CNDP2, WWC3, FYRD1, CDC42SE1, BROX, CARD14, NOX5, GRAMD2B, RGL2, HMGCS2, ADAMTS1, KIAA1217, ERBB3, SULT2B1, TRIM38, BMF, TDRKH, SORBS2, NET1, TSC2, STAT3, ALOX15, SDE2,
ALDH1A3, ARHGAP32, CTNND1, HID1, TMEM54, TRPM8, FOXN3, GGCT, IDH1, TMPRSS11E, BTG1, SMAGP, PEG3, RBM3, GRHL2, TFAP2C, GLYATL1, DIO1, CGNL1, STK39, SHROOM3, RABGAP1, MTPN, ASB13, GRAMD1C,
SYPL1, NAV3, RBBP8NL, ACSL1, TMEM79, ZNF704, BANK1, SYT4, FRRS1, NHSL3, MANEA, SYNE2, CCNG2, INSIG1, IL36RN, DAAM1, GOLPH3, AP2A2, SLC7A11, NQO1, SV2C, GPD2, EFNA1, RFFL, PCNX2,
EPB41L5, AIDA, FN1, DOP1B, MYRIP, OSBP, EPHB3, AHNAK, KLK3, SAR1B, SEMA3F, RC3H2, RP11-603J24.9, RBM47, IDI1, GPR160, FKBP5, HADHB, YWHAB, ALDH3B2, STX3, RHOB, UGT2B15, ARHGAP28, AKTIP,
ANKRD22, ABHD4, AFF1, SLC37A1, CAB39L, TACC1, NAALADL2, SERINC5, NECTIN4, FDFT1, IYD, AKT1, PPP1R14C, SLC7A8, CLDN8, PIGA, MRPL14, LAD1, TOM1L2, IRF6, SLFN5, DIO3, SLC6A11, CUL4B, ETFA,
TMPRSS13, ITPKB, FZD6, SYT7, ADD3, RNF145, SLC9A2, TMCO4, APPL2, YPEL2, FADS1, AMACR, MAP2, GALNT3, JPT2, CRKL, DUSP16, KIF5B, MALL, RHOU, EPN3, GPR158, STAP2, ZNF75D, LPIN1,
IDH2, NUP93, PIK3R3, SDC4, CDK19, MARK2, OSTF1, ATOX1, CDC14A, NUP54, CDC73, TC2N, PPP1R12A, ITPRID2, BIRC5, KRT19, BTG3, RAB30, ZBTB42, OVOL1, C1orf21, SCD, OAZ3, FYCO1, SFTPA2

Down-regulated or lower (250):
ABCB6, ABHD8, ACSL3, ADCY1, ADGRB2, ADH1C, ADRA2A, AFF3, AGPAT2, AGRN, AHSG, ALDH2, ALOXE3, ANG, ANP32E, APBB1, APEH, APLP1, ARG2, ARMCX4, ASMTL, ATP1B3, ATP8B2, BCHE, BMAL1,
BRD3OS, C14orf132, C2orf72, C6orf132, CA11, CADM4, CAMK2B, CBLN2, CCDC74B, CCDC88A, CD151, CDC42EP3, CDS2, CELSR2, CERS1, CERS2, CHST10, CHST3, CLDN7, COL6A1, COQ10A, CPLX1, CRAT, CRLS1, CTXN1,
CYP11A1, DALRD3, DBN1, DDB2, DDC, DGAT1, DNAJC1, DNASE2B, DPP7, DUT, EGFL7, EIF2AK2, EMC7, EPOP, ERC1, F12, FAM110B, FAM171A1, FBXO2, FERMT2, FGFRL1, FIBP, FIZ1, FKBP10, FKBP1A,
FKBP2, FNDC10, FRY, G6PC3, GCG, GCHFR, GDF11, GLB1L, GLDC, GLIS2, GNG5, GPR63, GPRC5C, GRB10, GSTO1, H2AC11, H2AC6, H2BC11, H2BC21, H3C10, H4C9, HEATR1, HEG1, ID1, ID3,
IGF2R, IGFBP2, ISYNA1, ITGB5, ITM2C, JADE2, KCNH2, KCNMA1, KIF1A, KIF1C, LAMB1, LAPTM4B, LARP6, LDHB, LGI2, LIX1L, LMF2, LRRN1, LSR, M6PR, MAP1A, MAP1B, MAPK11, MAPRE2, MARVELD1,
MAST4, MCCC2, METTL26, MKI67, MLST8, MMD, MOCS1, MRPL18, MT1F, MT1G, MT2A, MTFP1, MYCBP2, MYH10, MYL6B, NAGLU, NAPRT, NAV1, NCKAP5L, NEO1, NME2, NRM, NRP1, NUBP2, OCRL,
P3H1, P4HA2, PABPC4, PCBP4, PDIA3, PDIA5, PDIA6, PELI2, PER3, PGRMC1, PHF19, PHLDB1, PIGH, PIGT, PLGRKT, PLK2, PLOD3, PMEPA1, PNMA1, PPFIBP2, PPIB, PRAME, PRDX5, PROCR, PRUNE2,
PTDSS2, QSOX1, RAB17, RAB3B, RAMP1, RBPMS, REEP4, RLN2, ROCK2, ROGDI, RPL13A, RPN1, RPS15A, RRAGD, SAMD1, SAMD11, SAMD13, SEC11C, SELENOM, SELENOW, SEMA3G, SH3BGRL, SLC16A10, SLC1A4, SLC22A1,
SLC22A10, SLC25A29, SLC27A4, SLC29A1, SLC39A3, SLC39A7, SLC41A1, SLC43A1, SLC45A3, SLC4A2, SLC6A9, SLITRK3, SMC1A, SMIM15, SNTA1, SORBS3, SPATA20, SPINT2, ST13, ST7, SURF4, SYNGR3, TCP1, TGM3, TK1,
TLCD5, TMEM129, TMEM132A, TMEM201, TMEM59L, TNFRSF10D, TNFRSF21, TNK2, TRIM47, TSPAN3, TSPAN4, TUB, TUBB2A, TUBB4A, TXNDC5, UBE2G2, UBP1, UROD, VKORC1, WNK2, ZBTB43, ZIC2, ZNF385B, ZNF503, ZNF629
